Gene list: SKI-II
Species: Homo sapiens
Database: Enrichr library LINCS L1000 Chem Pert Consensus Sigs
Set type: genes differentially expressed after treatment with a drug or compound
Resource: https://maayanlab.cloud/sigcom-lincs/#/Download

Up-regulated or higher (238):
ABCB6, ABCC3, ABCG1, ABHD4, ACVR1, AKR1B1, AKR1B10, AKR1C1, AKR1C2, AKR1C3, ALDH1A1, ALDH3A1, ALG5, AMIGO2, ANG, ARG2, ARHGEF2, ARL1, ARMCX2, ARMCX3, ASNS, ASPH, ASS1, ATF4, BCL2L13,
BET1, BHMT2, BLVRB, CA12, CALR, CALU, CANX, CBR1, CBR3, CBS, CCPG1, CD163, CD55, CEBPB, CEBPG, CGRRF1, CHAC1, CHST15, CKAP4, COXFA4L2, CREB3L2, CRELD2, CSTA, CTH, CTSL,
CYP1B1, CYP4F11, DAD1, DDIT3, DDIT4, DDOST, DDR2, DENND1B, DERL2, DHRS3, DNAJB9, DNAJC10, DNAJC3, ECM1, EDEM1, EIF1AY, EIF2AK3, EIF2S2, EIF4EBP1, EIF5, ELF5, EPHX1, ERP29, ERP44, FBN2,
FCGBP, FICD, FKBP11, FKBP14, FN1, FNDC3A, FOSL1, FTH1, G6PD, GABRP, GCLC, GCLM, GDF15, GFPT1, GLRX, GOT1, GPX2, GSAP, GTPBP2, HAX1, HDDC2, HERPUD1, HMOX1, HOXB2, HSP90B1,
HSPA13, HSPA5, HSPA6, HYOU1, IER3, IFRD1, INHBE, JCHAIN, KCNG1, KDELR2, KDELR3, KDM5D, KEAP1, KRCC1, KYNU, LARP6, LHFPL2, LMAN1, LMO4, LOX, LPAR1, LTF, LY96, MAGT1, MANF,
ME1, MID1IP1, MLLT11, MOCOS, MSX1, MTHFD2, MYDGF, NFE2L1, NFIL3, NQO1, NQO2, NTRK2, NUCB2, NUPR1, P2RX4, P4HA2, P4HB, PCK2, PDIA3, PDIA4, PDIA5, PDIA6, PFN2, PGD, PHGDH,
PIR, PLAC8, PLIN2, PLOD2, PLPP2, PLPP3, POPDC3, PPIB, PPP1R3C, PRNP, PSAP, PSAT1, PSPH, PYCR1, RABAC1, RIT1, RPS4Y1, RRBP1, RSL24D1, S100P, SDF2L1, SEC24D, SEC61A1, SEC63, SEL1L,
SEL1L3, SERP1, SERPINH1, SH3BGR, SHMT2, SLC16A4, SLC1A4, SLC1A5, SLC25A6, SLC2A10, SLC31A1, SLC33A1, SLC35B1, SLC38A1, SLC3A2, SLC7A1, SLC7A11, SLC7A5, SLC7A8, SMOX, SPART, SPP1, SQSTM1, SRGN, SRPRA,
SRPRB, SSR1, SSR2, SSR4, STC2, STT3A, TALDO1, TBL1X, TBL2, TCEA1, TGFBI, TKT, TMED10, TMED2, TMED9, TMEM39A, TNFRSF11B, TNFRSF1A, TPBG, TPD52L1, TRAM1, TRIB3, TRIM16, TSKU, TXNDC15,
TXNRD1, UAP1, UCHL1, UGDH, UPP1, USO1, VEGFA, WFS1, WIF1, WIPI1, WNT5A, XBP1, XPOT

Down-regulated or lower (244):
ABAT ACAT2 ADGRE5 ADH1B ADO ADRB2 AEBP1 ANKRD10 ANOS1 ANXA3 AOX1 AREG ARHGDIB ARID5B ASCL1 AURKA BAZ1A BCL11B BHLHE40 BIK BIRC3 BIRC5 BMP2 BTBD1 BUB1
C7 CASP2 CAV1 CCL2 CCL20 CCN1 CCN3 CCNB1 CCNB2 CCNF CD9 CDCA8 CDK1 CDK2 CEBPD CEMIP2 CENPF CHCHD7 CKAP2 CKB CKS2 CLIC5 COL10A1 COMP CRIP1
CRIP2 CRISPLD2 CTNNB1 CTPS1 CTSV CXADR CXCL1 CXCL14 CXCL2 CXCL3 CYCS CYP51A1 DAAM1 DBF4 DBI DCK DHCR24 DHX15 DLGAP5 DMD DNAJC6 DPYSL3 EFNB2 EGR1 EGR3
EIF5B EMP2 ENC1 EPB41L2 EZR F2R FABP1 FASN FASTKD5 FDPS FERMT2 FGFR3 FILIP1L FKBP5 FOS FOSB FZD5 GADD45B GAS1 GBP1 GCH1 GPD1L GPNMB GPRC5A HDAC9
HMGB2 HMGCS1 HMGN3 HMMR HNRNPH2 HNRNPL HSD11B1 ID4 IDI1 IFI27 IFI6 IFIT1 IFIT3 IFITM1 INHBA INSIG1 IRS2 ISG15 JPT1 JUNB JUP KIF20A KLF6 KLK10 KLK11
KLK7 KPNA2 LAMP5 LAP3 LDLR LEPR LPIN1 LRRC15 LRRN3 LSS LUM MAB21L2 MAD2L1 MAGEA12 MAGEA3 MAGEA6 MARCKSL1 MCM4 MEIS1 MEIS2 MKI67 MSMO1 MXRA5 MYB MYBL1
NAA15 NCAPG NDC80 NEK2 NFIB NFKBIA NOP16 NR4A1 NUAK1 NUSAP1 NUTF2 OSBPL3 OXCT1 PBK PDLIM3 PEBP1 PILRB PLK1 PLN PODXL POLR2L PPA1 PPP1R13L PRC1 PRKAR2B
PTGER4 PTTG1 QPRT RAB11FIP1 RACGAP1 RAP2C RELB RGS2 RHOB RNF144A RRM2 RRS1 S100A10 SAMD4A SC5D SCEL SCG2 SERPINF1 SFPQ SGK1 SLC12A2 SLC25A1 SLC7A6 SMARCA4 SMC1A
SMYD2 SOX4 SP110 SPON1 SQLE STMN1 SUV39H1 TACC3 TAGLN2 TFRC THBS1 THOC2 TJP2 TKTL1 TM7SF2 TMC5 TMEM164 TNFAIP3 TOP2A TPM1 TPSAB1 TPSB2 TPX2 TRIB2 TRIP13
TSPAN4 TSPAN8 TUBA1A TUBB4B TYRP1 UBAP2 UBE2C UBE2G2 UBE2S UBR7 UTP3 VCL WEE1 WWC1 ZBTB16 ZBTB18 ZDHHC11 ZFP36L2 ZYX
